BAY 57-1293
Homo sapiens, Harmonizome dataset DeepCoverMOA Drug Mechanisms of Action

Link: https://pubchem.ncbi.nlm.nih.gov/compound/491941
Set type: drug perturbation
Association: gene-small molecule associations by differential expression of gene following small molecule perturbation
Measurement: protein expression by mass spectrometry

High expression (99):
- SBSN (suprabasin)
- ZNF263 (zinc finger protein 263)
- MT1X (metallothionein 1X)
- ZEB1 (zinc finger E-box binding homeobox 1)
- COL17A1 (collagen type XVII alpha 1 chain)
- GREB1 (growth regulating estrogen receptor binding 1)
- GID4 (GID complex subunit 4 homolog)
- ANGPTL4 (angiopoietin like 4)
- CHKB (choline kinase beta)
- ZNF274 (zinc finger protein 274)
- ATP5IF1 (ATP synthase inhibitory factor subunit 1)
- DUOX1 (dual oxidase 1)
- IP6K1 (inositol hexakisphosphate kinase 1)
- RPL23A (ribosomal protein L23a)
- BCOR (BCL6 corepressor)
- GAPDH (glyceraldehyde-3-phosphate dehydrogenase)
- LIMCH1 (LIM and calponin homology domains 1)
- PRDX1 (peroxiredoxin 1)
- PFKFB4 (6-phosphofructo-2-kinase/fructose-2,6-biphosphatase 4)
- PREX1 (phosphatidylinositol-3,4,5-trisphosphate dependent Rac exchange factor 1)
- SLC39A3 (solute carrier family 39 member 3)
- PARK7 (Parkinsonism associated deglycase)
- INPP5J (inositol polyphosphate-5-phosphatase J)
- RPL13 (ribosomal protein L13)
- LDHA (lactate dehydrogenase A)
- MYBPC2 (myosin binding protein C2)
- RPL27 (ribosomal protein L27)
- PGAM1 (phosphoglycerate mutase 1)
- MT1F (metallothionein 1F)
- UBR7 (ubiquitin protein ligase E3 component n-recognin 7)
- COX16 (cytochrome c oxidase assembly factor COX16)
- ACTG1 (actin gamma 1)
- FKBP1A (FKBP prolyl isomerase 1A)
- ZNF776 (zinc finger protein 776)
- PFKFB1 (6-phosphofructo-2-kinase/fructose-2,6-biphosphatase 1)
- MT2A (metallothionein 2A)
- RPL28 (ribosomal protein L28)
- RPL35 (ribosomal protein L35)
- GLMP (glycosylated lysosomal membrane protein)
- DOLK (dolichol kinase)
- BCKDK (branched chain keto acid dehydrogenase kinase)
- FTL (ferritin light chain)
- SET (SET nuclear proto-oncogene)
- ESAM (endothelial cell adhesion molecule)
- PTBP3 (polypyrimidine tract binding protein 3)
- NEMP2 (nuclear envelope integral membrane protein 2)
- KIFC3 (kinesin family member C3)
- CFAP57 (cilia and flagella associated protein 57)
- ZNF440 (zinc finger protein 440)
- NIPA2 (NIPA magnesium transporter 2)
- ANP32B (acidic nuclear phosphoprotein 32 family member B)
- NOP10 (NOP10 ribonucleoprotein)
- RPAIN (RPA interacting protein)
- CYP27B1 (cytochrome P450 family 27 subfamily B member 1)
- RPS20 (ribosomal protein S20)
- OBSL1 (obscurin like cytoskeletal adaptor 1)
- USP27X (ubiquitin specific peptidase 27 X-linked)
- RTN3 (reticulon 3)
- H1-2 (H1.2 linker histone, cluster member)
- EIF4A1 (eukaryotic translation initiation factor 4A1)
- ELF3 (E74 like ETS transcription factor 3)
- ZFP1 (ZFP1 zinc finger protein)
- PHLDA2 (pleckstrin homology like domain family A member 2)
- ICMT (isoprenylcysteine carboxyl methyltransferase)
- HMGB1 (high mobility group box 1)
- RP9 (RP9 pre-mRNA splicing factor)
- REEP1 (receptor accessory protein 1)
- ENC1 (ectodermal-neural cortex 1)
- EIF5A (eukaryotic translation initiation factor 5A)
- AP4M1 (adaptor related protein complex 4 subunit mu 1)
- SEL1L3 (SEL1L family member 3)
- RWDD1 (RWD domain containing 1)
- RPL7A (ribosomal protein L7a)
- RBM3 (RNA binding motif protein 3)
- PSPH (phosphoserine phosphatase)
- ALDH1L2 (aldehyde dehydrogenase 1 family member L2)
- GPSM2 (G protein signaling modulator 2)
- SYNCRIP (synaptotagmin binding cytoplasmic RNA interacting protein)
- RPL3 (ribosomal protein L3)
- ZBTB12 (zinc finger and BTB domain containing 12)
- ANKEF1 (ankyrin repeat and EF-hand domain containing 1)
- ZNF761 (zinc finger protein 761)
- ANKRD39 (ankyrin repeat domain 39)
- ELOC (elongin C)
- TMEM39B (transmembrane protein 39B)
- MDH1 (malate dehydrogenase 1)
- FABP5 (fatty acid binding protein 5)
- SLC2A4RG (SLC2A4 regulator)
- BCO2 (beta-carotene oxygenase 2)
- SNRPC (small nuclear ribonucleoprotein polypeptide C)
- MACIR (macrophage immunometabolism regulator)
- GTF2IRD1 (GTF2I repeat domain containing 1)
- QTGAL (queuosine-tRNA galactosyltransferase)
- AP3M2 (adaptor related protein complex 3 subunit mu 2)
- BTBD3 (BTB domain containing 3)
- CDC42BPA (CDC42 binding protein kinase alpha)
- HNRNPA1 (heterogeneous nuclear ribonucleoprotein A1)
- HNRNPC (heterogeneous nuclear ribonucleoprotein C)
- IGF2BP2 (insulin like growth factor 2 mRNA binding protein 2)

Low expression (99):
ZG16B, MERTK, SLC6A8, GRID1, CKM, SPPL2B, SOCS2, GRHL1, ANKRD22, PLEKHH2, FRMPD3, THBS2, CSGALNACT2, ERO1B, NOTCH3, P3H2, CYB5A, CEP68, BCL2L12, UBAP1, FBXO17, VEZT, PEA15, PPP1R2, RPE,
USF2, ZNF691, F5, NKAPD1, TNFRSF12A, DUSP14, RHOD, ZNF12, RNF115, CCNDBP1, IL6ST, CHN1, HMCN1, TRMO, ZSWIM3, PEX19, RAP1B, KMT5C, HGH1, F13A1, SGSH, ATOX1, LGALSL, BLOC1S2, CYTH3,
BTG3, SHROOM3, MYL3, GPANK1, TYK2, ABHD17C, CSNK1G3, CRIM1, SLC66A2, GPD1, CADPS2, MYH11, DAPK1, CEBPZOS, CCN1, YAP1, EPB41L1, IKBKG, UBL5, SLC16A6, ZNF205, SLC38A2, PAH, N4BP2L2, CDC37,
SLC35A3, ARL4A, POLR2J, SLC16A7, AZGP1, INTU, KLHDC10, PLEKHA7, ALS2CL, SNX24, ZRSR2, TCOF1, PALM3, TNKS2, PLXNB1, LZTS1, SNAP47, FOXJ3, GPRC5B, ZNF319, DTNA, HCFC2, GKAP1, ERVMER34-1
